Organism: Homo sapiens
Source: Enrichr library HDSigDB Human 2021
Set type: gene signatures collected for Huntington's disease research
Resource: https://www.hdinhd.org/

Genes (1201):
ABAT ABCA13 ABCC12 ABCD2 ABCG4 ABHD5 ABLIM1 ACSBG1 ACSL6 ADAM11 ADAM12 ADAM23 ADAMTS1 ADAMTS15 ADAMTS16 ADAMTS2 ADAMTS4 ADAMTS5 ADAMTSL1 ADARB2 ADCY5 ADCYAP1 ADGRB1 ADGRG1 ADGRG5
ADGRV1 ADRA2A ADRB1 ADRB2 AFP AGFG2 AGXT2 AIF1L AJAP1 AKAIN1 ALAS1 ALDOA ALG10 ALG10B ALG13 ALOX5AP ALPK2 ALX4 AMER3 AMOTL2 ANAPC5 ANGEL1 ANKRD13A ANKRD22 ANKRD26
ANKRD54 ANKRD6 ANKS1A ANKS3 ANLN ANO7 ANXA3 AP2A1 APBA1 APH1A APLP2 APOA1 APOBEC4 APRT AQP6 AQR ARAP3 ARFGAP1 ARHGAP32 ARHGAP35 ARHGAP6 ARHGEF10 ARHGEF7 ARID4A ARL3
ARPP21 ARSJ ASGR1 ASPRV1 ATG9B ATOH1 ATOH7 ATP2B4 ATP5MC1 ATP6V0A1 ATP8B4 ATXN7L3B AVPR2 AZIN2 B4GALT5 BARHL1 BARHL2 BCAN BCL2L15 BDH2 BDKRB1 BEAN1 BEND7 BEST3 BHLHE22
BICD1 BMP1 BMP2 BMP4 BNIP1 BOC BOD1L1 BOLA2 BOLA2B BORCS6 BRF2 BTN2A1 BTN2A2 BTN2A3P C1QL3 C1QTNF3 C1QTNF7 CA14 CA8 CAB39L CABLES1 CACFD1 CACNA2D1 CACNB2 CACNB3
CACNG8 CADPS2 CALHM6 CALM3 CALML3 CAMK2A CAMK2N1 CAMKK2 CAPN5 CARHSP1 CARMIL1 CASP12 CAVIN3 CBLB CBLN1 CBLN2 CBLN3 CCDC136 CCDC141 CCDC187 CCDC7 CCDC88B CCM2L CCN3 CCND2
CCNO CCP110 CCSER1 CD180 CD226 CD247 CD84 CDADC1 CDC14B CDC14C CDC42EP1 CDC42EP4 CDC73 CDH10 CDH15 CDH18 CDHR1 CDHR3 CDK14 CDK2AP2 CDKN1C CEBPB CEBPD CELF1 CELSR2
CENPN CEP295NL CEP43 CER1 CERK CERS6 CFAP44 CFAP61 CFAP97 CFL2 CFLAR CGREF1 CHD1L CHD7 CHD8 CHDH CHGB CHN2 CHODL CHP1 CHPF2 CHRD CHRNA2 CHRNA3 CHRNB2
CHST12 CHST2 CHST3 CHST5 CHST6 CHST7 CIITA CLDN14 CLN5 CLSTN2 CLTC CLVS2 CMIP CMTM5 CMTM7 CNOT12 CNP CNTN1 CNTNAP2 COBL COG4 COL27A1 COLEC10 COPE CORO7
CPA3 CPA4 CPB1 CPB2 CPXM2 CRACR2B CREB3L4 CREB5 CRH CROT CRTAC1 CRYM CSDC2 CSRP1 CTNNA1 CTNNA3 CTR9 CX3CL1 CYB5A CYP2R1 CYP39A1 CYS1 CYTH1 DAAM2 DACT1
DACT2 DAGLA DALRD3 DAPK1 DBNL DBT DCAF8 DCBLD1 DCLK1 DCX DDX28 DDX49 DDX5 DENND10 DENND10P1 DENND11 DERL1 DESI1 DEXI DGKG DGKZ DHCR7 DHH DHODH DHX38
DHX58 DIRAS2 DISP3 DKK1 DKK2 DLC1 DLEU7 DLG1 DLL1 DMPK DNAH11 DNAJB1 DNAJC12 DNAJC15 DOC2A DOK6 DPP6 DRC11 DRG2 DSCAML1 DTX4 DUSP10 DUSP6 ECE1 EDAR
EDIL3 EEF2KMT EFCAB11 EGFLAM EGR4 ELAC1 ELAPOR1 ELAVL2 ELAVL4 ELMOD1 ELOA ELOVL5 EML2 EML5 EMX2OS ENC1 ENDOU ENG ENGASE ENO1 EOMES EPDR1 EPHA4 EPHB2 EPOP
EPSTI1 ERBB2 ERBB4 ERCC2 ERG ERICH3 ETV1 EXTL1 EYA4 FABP7 FAM124B FAM156A FAM156B FAM170B FAM171B FAM174B FAM181B FAM229A FAM78B FAM86B1 FAM86B2 FANK1 FARP1 FAT2 FBN1
FBRS FBXL19 FBXL3 FBXO2 FBXO25 FBXO32 FBXO34 FBXO7 FBXO8 FCRLB FERMT1 FGD3 FGF1 FGF5 FGFR1 FKBP2 FKBP9 FLRT3 FNDC5 FNDC7 FNIP2 FOXF2 FOXN2 FREM2 FRMD3
FRMD5 FRMD6 FSCN1 FSIP2 FSTL5 FUZ FZD7 FZD8 FZR1 GABARAPL1 GABARAPL3 GABRA4 GABRA6 GABRB1 GAD1 GAD2 GADD45A GALNT16 GALNT3 GALNT5 GALNT9 GALNTL6 GCNT2 GDE1 GDF7
GDPD1 GFAP GHR GIGYF1 GINS4 GJB3 GLB1L2 GLB1L3 GLDN GLUL GNAI1 GNB5 GNG5 GNG5B GOLIM4 GOLPH3L GORASP1 GP2 GPAT2 GPAT3 GPATCH3 GPM6A GPR137B GPR151 GPR161
GPR17 GPR37L1 GPR52 GPR85 GPRC5C GPRIN3 GPT2 GPX3 GRAMD2B GREM1 GRHL1 GRHL2 GRHPR GRIA3 GRIK2 GRIK3 GRIP1 GRK5 GRM3 GRM4 GRM8 GRWD1 GSPT1 GTF2F2 GTF2H2
GTF2H2C GTF2H2C_2 GTF2IRD2 GTF2IRD2B HBP1 HBS1L HCN4 HDAC9 HDHD2 HEATR1 HEBP2 HEPACAM HES7 HGF HIKESHI HLF HMG20B HMGA2 HMGCLL1 HOGA1 HOMER2 HOMER3 HP HPR HRH3
HS3ST1 HS3ST5 HSPA1B HSPB3 HSPB7 HSPB8 HTT HYPK ICA1 ICOSLG ID4 IER5L IFIT1 IFIT1B IFIT2 IFT27 IGFBP3 IGFBP5 IGSF11 IGSF3 IL24 IL25 IL6ST INF2 INPPL1
INSM1 INSYN1 IP6K3 IPCEF1 IPO5 IQCK IQGAP1 IQSEC1 IQSEC3 IRAG1 ISG20 ISLR2 KBTBD7 KCNA1 KCNAB2 KCNC1 KCND1 KCND2 KCNE5 KCNG4 KCNJ11 KCNJ6 KCNJ9 KCNK9 KCNMB2
KCNN2 KCNS2 KCP KCTD12 KEAP1 KHDC1 KHDC1L KHDRBS2 KHK KIF16B KIF5C KIFC3 KIRREL3 KIT KITLG KLF10 KLF7 KLHL1 KLHL33 KLHL35 KLHL8 KLRD1 KPNB1 KRT18 KRT74
KRTAP10-1 KRTAP10-10 KRTAP10-11 KRTAP10-12 KRTAP10-2 KRTAP10-3 KRTAP10-4 KRTAP10-5 KRTAP10-6 KRTAP10-8 KRTAP10-9 KRTAP11-1 KRTAP27-1 KRTAP29-1 L1CAM LAMC2 LBR LBX1 LCP1 LGI1 LHFPL6 LHX5 LIG4 LINGO3 LIPA
LIPG LIPH LMBRD1 LMCD1 LMNB1 LOXL2 LPL LPP LRATD1 LRATD2 LRP2 LRRC1 LRRC10 LRRC34 LRRC37A LRRC37A2 LRRC37A3 LRRC37B LRRC38 LRRC3B LRRC4C LRRC73 LRRIQ3 LRRTM2 LRRTM3
LRTOMT LURAP1L LUZP1 LYPD3 LYRM1 MAB21L1 MAB21L2 MAB21L4 MAL2 MAN2A2 MAOA MAP1A MAP3K13 MAP3K9 MAP6 MAPK1IP1L MAPK4 MAPKAPK3 MARCHF11 MARCHF4 MARCKS MASP1 MATN1 MBNL1 MBNL3
MCIDAS MCTP1 MDGA2 MECOM MEDAG MEGF10 MEIS2 MELTF MET METTL8 MFAP3L MFN2 MGAT5B MGP MGST2 MIAT MICA MICB MID1IP1 MIGA2 MKRN2OS MLH1 MLYCD MMAB MMD
MOB3B MOBP MOCS2 MOG MOK MORN4 MOXD1 MPPED2 MRC1 MRLN MRPL19 MRPL24 MSANTD3-TMEFF1 MTCL1 MTCL2 MTCP1 MTF1 MTHFD2 MTMR4 MTNR1A MUL1 MX1 MX2 MYCN MYG1
MYH10 MYO19 MYOC MYOM2 MYRF NAALADL2 NAF1 NAGPA NANOS1 NAP1L5 NASP NAV1 NAV3 NDEL1 NDRG1 NDRG4 NDUFB11 NDUFS2 NDUFS3 NEAT1 NEB NEBL NECTIN1 NECTIN2 NEDD4
NEFH NEFL NELL2 NEMP1 NEMP2 NET1 NEURL3 NEUROG2 NHLH1 NHSL1 NIPSNAP1 NKAIN2 NLN NLRC4 NMRAL1 NMT1 NNT NOMO1 NOMO2 NOMO3 NOS1 NOS1AP NPL NPSR1 NR2C2
NR4A2 NRN1 NRTN NSG1 NT5E NUS1 NXNL2 OBSCN OCLN ONECUT2 OPN4 OPRD1 OPRK1 OPRM1 OR13A1 OR1J2 OR1J4 OR2M2 OR2M3 OR2M5 OR2M7 OR52A5 ORAI2 ORC5 OSBPL10
OSBPL1A OSBPL5 OTOG OTUB2 OXSR1 PABPC1L2B PALM2AKAP2 PAQR8 PARP11 PARP6 PAWR PAX6 PBX2 PBXIP1 PCARE PCDH10 PCDH9 PCLO PCP4L1 PCSK9 PDE1C PDE3A PDE4B PDLIM4 PDZD2
PEDS1 PEDS1-UBE2V1 PELO PFKFB3 PGM3 PGM5 PHF14 PHGDH PHLDB1 PHLDB3 PHYH PIGN PIH1D2 PIKFYVE PKIB PKNOX2 PKP2 PLCD3 PLCH1 PLEKHA6 PLEKHH2 PLK1 PLP1 PLPPR4 PLPPR5
PLXNA4 PMM1 PNMA2 PNMA8B PNMT PODXL POFUT3 POLK POLL POLR3H POM121 POM121B POM121C POMGNT2 POMT1 PPOX PPP1R12B PPP1R13B PPP1R17 PPP1R1B PPP1R9A PPP2CB PPP2R1A PPP4R4 PRAG1
PRCC PRDM13 PRDM8 PRKAR1A PRKCG PRMT1 PRMT8 PRND PROX1 PRR16 PRSS12 PRSS16 PRUNE2 PSCA PSMB10 PSME3 PTCHD1 PTDSS2 PTER PTPDC1 PTPN23 PTPN5 PTPRK PTPRO PTPRQ
PTX3 PWWP3B PYROXD1 RAB3B RAB7B RABAC1 RAD51AP2 RAPGEF3 RAPGEFL1 RASL10B RASSF5 RASSF9 RBBP8 RBM20 RBM43 RBP3 RCC1L REL RFFL RFPL1 RFPL2 RFPL3 RFPL4A RFPL4AL1 RFX3
RFX5 RFX7 RGMA RGS16 RGS3 RGS4 RGSL1 RHNO1 RHOC RHOQ RIMS3 RIN2 RIPOR2 RIT2 RNASEH2B RND2 RNF133 RNF152 RNF182 RNF217 RNH1 ROBO1 ROBO2 RORA RPP25
RPP40 RPRM RPS19 RRP36 RSAD2 RSPO2 RSPO3 RSU1 RTKN RTL9 RTTN RUMY1 RUMY2 RUMY3 RUMY4 RUNX1T1 S100B SAMD10 SAMD14 SAMD3 SAMHD1 SAP130 SAXO5 SAXO6 SCEL
SCG2 SCG3 SCGN SCHIP1 SCN2A SDHAF2 SEC16B SEL1L3 SEMA4D SEMA6D SEPTIN1 SERPINH1 SFMBT2 SGCZ SGPL1 SH2B1 SH3PXD2A SH3PXD2B SHANK2 SHC3 SHH SHISA6 SHLD1 SHROOM3 SIDT1
SIM2 SIPA1L3 SKOR1 SLC12A4 SLC12A5 SLC16A9 SLC17A7 SLC18A3 SLC1A1 SLC22A5 SLC24A2 SLC25A19 SLC2A12 SLC2A13 SLC30A1 SLC32A1 SLC35B4 SLC35D4 SLC36A1 SLC38A5 SLC4A4 SLC52A1 SLC52A2 SLC6A1 SLC6A2
SLC6A7 SLC8A3 SLC9A7 SLF1 SLITRK4 SLITRK5 SLITRK6 SLN SMAD4 SMIM12 SMIM3 SMIM32 SMYD4 SNAI2 SNHG8 SNPH SNRNP40 SNRPD2 SOCS2 SOCS5 SORBS2 SORCS3 SORT1 SOX4 SP100
SP5 SPATA13 SPATA46 SPHK1 SPHK2 SPHKAP SPMIP1 SPNS2 SPOCK3 SPOP SPTSSB SQSTM1 SRRM4 SSPN ST18 ST3GAL5 ST6GAL2 STAC STARD5 STAT2 STAT3 STEAP3 STK10 STK32A STMN2
STMN4 STN1 STRA6 STX18 STX4 STYXL1 SULT1A1 SULT1A2 SULT1A3 SULT1A4 SUSD6 SVEP1 SYBU SYN3 SYNM SYP SYT1 SYT4 TAF1 TAF1L TAF4B TAF6L TAFA2 TAS2R38 TBC1D8B
TCF12 TCF21 TCP11L2 TENT2 TENT5A TEX47 TFAP2A TFAP2B TFDP2 TGFB3 THNSL1 THUMPD1 TIMM22 TJP2 TLCD4 TLL1 TLR4 TLX3 TMC2 TMEFF1 TMEM127 TMEM143 TMEM150C TMEM163 TMEM175
TMEM176A TMEM231 TMEM236 TMEM41A TMEM44 TMEM59 TMEM63A TMEM71 TMTC1 TMX3 TNFAIP2 TNFAIP8 TNKS2 TNRC6A TNS1 TOM1 TOM1L1 TOMM40L TOMT TOR3A TPP2 TPPP3 TPRKB TRABD2B TRAM1L1
TRAM2 TRAPPC3 TRDMT1 TRHDE TRIB1 TRIM17 TRIM29 TRIM32 TRIM46 TRIM55 TRIM6 TRIM67 TRIQK TRIT1 TRMT9B TRPC5 TRPC6 TRPM3 TRPV6 TSPAN33 TSPAN6 TSPAN9 TSPOAP1 TTBK2 TTC39C
TTC8 TTLL3 TTYH1 TTYH2 TUB TUFT1 TXLNA TXNDC11 TYMS UBIAD1 UBN1 UBTD2 UNC5D UQCRC2 URM1 USF3 USH1C USP31 USP43 USP44 USP7 UTP25 VAMP1 VCAN VCF1
VDR VEGFA VILL VLDLR VOPP1 VPS26B VPS35L VRK3 VSNL1 VSX1 VWC2 VWC2L WASF2 WBP1 WDR20 WDR73 WDR91 WDSUB1 WFDC1 WHRN WIPF1 WWC1 YEATS2 ZBED3 ZBTB10
ZBTB17 ZBTB18 ZBTB37 ZBTB7B ZC3H14 ZCCHC24 ZCCHC9 ZDHHC17 ZDHHC22 ZDHHC23 ZFAND1 ZFAT ZFP36L1 ZIC1 ZMIZ2 ZNF324 ZNF324B ZNF385A ZNF446 ZNF462 ZNF467 ZNF687 ZNF704 ZNF804A ZNF827
ZP2

Gene list: Genes Changed In Human Granule Cells Vs Basket Cells GSE101912
Study: GSE101912
